Set: CPC006 A375 24H-BRD-K54256913-10.0
Species: Homo sapiens
Database: Enrichr library LINCS L1000 Chem Pert
Set type: genes differentially expressed after treatment with a drug or compound
Resource: https://clue.io/

Up-regulated or higher (142):
TXNRD1, ALDH4A1, BRD3OS, PRPF40A, WSB1, KDM6A, KCNK1, GNL3L, CHMP4A, SLC27A3, AFF1, ATP5MJ, ARMC1, CYP2E1, NABP1, ARHGEF18, TGFB2, CMAS, TAF1A, MOCS2, RTN3, CD44, ARHGAP33, CHAC1, UBE2C,
APOE, PPP3R1, FSD1, DAP, ZSCAN16, KLHL26, IGHM, CNOT4, TBC1D1, SPICE1, C1orf116, ZYX, NPTN, MARS1, DGCR6L, CCR9, CYLD, FRY, ELOVL6, MAP2K2, GDF10, CCL25, NPR1, ATP1B1, P4HA2,
TCP10L3, DICER1, AUP1, TCERG1, PSG1, SFRP1, YME1L1, CDC25C, FOXM1, SIGLEC8, AMDHD2, AQP1, PCNA, DNMT1, DTNA, ATP6V0A2, KDM3A, COPS7B, UBQLN2, TGFBR1, LDHA, PNP, DYRK2, NBR1, FOXL1,
TBC1D9B, HUNK, HAVCR1, ABI2, DUSP22, NSMAF, DDX31, MLEC, EI24, NR0B1, HOMER2, COPS8, ADAMTS7, CCDC177, AKR1B1, ERO1A, NOX4, RAD50, HUS1, PMEPA1, KIF18B, CCND2, AOX1, MEIS3P1, KATNA1,
IL16, INKA2, CEP104, EN1, ARHGAP35, EDEM3, ATXN2L, CALU, RBKS, NPM1, PRDM5, UTP14A, SZRD1, ARL8B, INTS9, DDB2, ODR4, H2BC4, HNF4G, CFLAR, TAX1BP1, BTF3P11, PTGES3, CACNA1I, PTK2B,
CCDC30, MT1G, NR3C1, ZZEF1, MTMR7, DYNLT3, MYOZ2, AP2S1, NCR1, NR0B2, NCR3, ZNF512B, FOXC2, BCL7C, ARL4A, SMC1A, ITGB1BP1

Down-regulated or lower (181):
CHD9, ALDOB, CPSF7, ETFB, CHAT, ACTB, COL5A1, CDC14A, CNTLN, ATP9A, CLIC3, ASNS, HMG20B, ADGRE3, GREM1, ADCY2, GPX7, COL4A6, APPBP2, GAS7, ARL1, DENND5A, CD47, ANXA3, GCAT,
PIP4K2B, CUL4A, MAPKAPK5, KHDC4, FUBP1, VCAN, EGFR, IKBKE, DCAKD, GOLGA7, NMT1, ERG, GABRG2, ADD3, LSR, GUCY1A2, DDOST, FERMT2, FXYD3, RAB5IF, ADAM5, ARHGAP26, LAGE3, ALAD, ADPRH,
HLA-DOA, PTPRC, AKR1C1, APC2, ATP7A, FBXW4P1, ADCY1, DUSP3, RADX, DSCR4, BCL6, GGTLC2, ASTN1, PNLIPRP2, LRRC41, PPP1R13B, ZC2HC1C, EFCAB14, HPCA, CES3, CRB1, ACOT13, GFI1B, CRISP3, BACH1,
ARFIP1, CROCC, DBN1, RFX5, FLJ11292, AMH, AHNAK, H2BC8, CYP1A1, IMPG1, FH, DHX34, GPATCH3, CLEC5A, COL10A1, CDKL5, GTF2A1, ACRV1, CPS1, KIFBP, DGKA, FRAT2, ADAMTS2, CACNG2, ABCC6,
STAT5B, ASB1, WASF3, DOT1L, CRYAB, B4GALT7, CAPNS1, IL1B, DEGS1, ADGRB3, CTSH, ABCC8, CEBPE, NIBAN1, FAM50A, CDHR5, ACTR5, GMIP, CRYBB1, CALR, TIMM17B, EID1, CPNE6, CYP2D6, APP,
ANO10, TRAM2, ARSB, CCDC40, CNOT4, SLC37A4, FGF18, GNAS, ABCD1, NT5DC2, SACK1E, NENF, H2AC8, AKAP6, DLG1, CDH18, PTK2, CRK, ATP6V1D, CDC25A, AMD1, FGFR1, JMJD6, GK, AOAH,
DLK2, CHRNA4, CDC123, ATP5MJ, ALOX12, RPL39L, BCAT1, CIB2, SATB1, GMPR2, BABAM2, ARTN, ARMCX5, MYL9, EIF4EBP1, GADD45A, ABHD2, EED, HOXC4, RARB, COL1A1, MRM2, FPGT, CAPRIN1, FOLH1,
GNB3, GRN, CDH8, ALOX12B, FYN, EPHA3
